Set: wortmannin-506
Species: Homo sapiens
Database: Enrichr library Old CMAP
Set type: genes differentially expressed after treatment with a drug or compound
Resource: http://www.broadinstitute.org/cmap/

Up-regulated or higher (100):
KRT85, FAM107A, CRYAA, RAMP3, LGALS4, MST1, CD300C, RARB, RBM5, PAX8, CFAP70, GDF10, EFR3B, BICD1, SORBS3, BMP8B, MAP2K5, CDK19, CNMD, TGFA, TFE3, KLK6, SEC23IP, RIMS2, NDRG2,
CCZ1, TP53I11, RNF185, NIPSNAP3B, IL2RA, FLJ11292, FXR2, SLC12A4, MAOA, HOXB7, ADARB1, PPP2R1B, C1orf105, STOML1, MOB3B, GAMT, FBXO41, PTGDS, FST, TCP10L, CRBN, GGT1, MYL2, RAB2A, IL1B,
IL18RAP, TRMT1, RBM4B, PRB1, RSPH6A, ADAP2, IL17RC, WASL, MTMR3, EML3, SIGLEC15, PALM, NPAT, PIEZO2, CEBPA, APBB1, IL21, SYNGR1, SOX13, CAV3, TCTN1, IL22, BIN1, SLC8B1, SH3GL3,
CAMK2G, CD248, IL11, RBKS, SAG, PCBP2, STARD5, DYNC2LI1, ZNRF4, AMT, ATPAF2, ETV6, LEF1, LOC100131510, ASCL1, CASR, PUS7L, CHRNA3, ABAT, CYP3A4, PDE6A, SFTPB, PCDHB6, OAS2, FEM1B

Down-regulated or lower (100):
AAAS ACSF2 AEN ANAPC2 AP1AR APOC2 ARID3A ATF3 ATP13A2 ATXN2 BAHD1 BSCL2 CD82 CDC42BPB CHST8 CLDN15 COL9A3 CPEB1 CREB5 CRYAB CWF19L1 CYBRD1 DCBLD2 DHX8 DIXDC1
DNAAF2 DTX2 ECT2 EDC4 EPM2AIP1 ERCC5 EYA3 FOXRED2 FUBP3 GASK1B GMEB1 HIRIP3 HOXC13 ID3 IL19 INE1 ITIH5 JMJD4 KCTD7 KHDRBS3 KIAA0319L KLF10 LIF LINC00339 LOC100288496
LRP3 MAPKBP1 MCUB MMP2 MPPED1 MSX1 MT1HL1 MT2A MTERF4 MYBPC3 NABP2 NDST2 NFKBIA NOL6 NPDC1 ORC1 PAGR1 PAQR4 PCOTH PCSK7 PCYOX1 POLR3F PPM1G PRKRIP1 PRPF19
PWP2 REPIN1 RFWD3 SLC29A3 SLC39A2 SMARCD3 SMPD2 STXBP2 TGM5 TRABD TRAPPC11 TTR TUBG2 TUT7 VPS39 WASF2 WASHC3 WDR46 XPNPEP3 YY1AP1 ZDHHC11 ZFP36 ZNF184 ZNF358 ZXDC
